LJP009 HA1E 24H-ON-01910-0.37
Homo sapiens, Enrichr library LINCS L1000 Chem Pert

Set type: genes differentially expressed after treatment with a drug or compound
Resource: https://clue.io/

Up-regulated or higher (53):
- H2AC6 (H2A clustered histone 6)
- H2BC9 (H2B clustered histone 9)
- CXCL8 (C-X-C motif chemokine ligand 8)
- PLAAT4 (phospholipase A and acyltransferase 4)
- HLA-DQA1 (major histocompatibility complex, class II, DQ alpha 1)
- H1-2 (H1.2 linker histone, cluster member)
- EIF5 (eukaryotic translation initiation factor 5)
- FABP4 (fatty acid binding protein 4)
- IRF8 (interferon regulatory factor 8)
- CLEC2B (C-type lectin domain family 2 member B)
- LYZ (lysozyme)
- LTF (lactotransferrin)
- APOD (apolipoprotein D)
- H2BC6 (H2B clustered histone 6)
- IFRD1 (interferon related developmental regulator 1)
- CCND2 (cyclin D2)
- IGHM (immunoglobulin heavy constant mu)
- ETS1 (ETS proto-oncogene 1, transcription factor)
- HBEGF (heparin binding EGF like growth factor)
- PHLDA1 (pleckstrin homology like domain family A member 1)
- MICAL2 (microtubule associated monooxygenase, calponin and LIM domain containing 2)
- CXCL13 (C-X-C motif chemokine ligand 13)
- AGL (amylo-alpha-1,6-glucosidase and 4-alpha-glucanotransferase)
- RTCA (RNA 3'-terminal phosphate cyclase)
- DUSP6 (dual specificity phosphatase 6)
- ACAA1 (acetyl-CoA acyltransferase 1)
- CXCL9 (C-X-C motif chemokine ligand 9)
- CHI3L1 (chitinase 3 like 1)
- FOSL1 (FOS like 1, AP-1 transcription factor subunit)
- H2BC12 (H2B clustered histone 12)
- H2BC7 (H2B clustered histone 7)
- MMP9 (matrix metallopeptidase 9)
- TSC22D1 (TSC22 domain family member 1)
- UBE2E3 (ubiquitin conjugating enzyme E2 E3)
- MT1F (metallothionein 1F)
- H2BC12L (H2B clustered histone 12 like)
- ODC1 (ornithine decarboxylase 1)
- SERPINA3 (serpin family A member 3)
- SLC20A1 (solute carrier family 20 member 1)
- G0S2 (G0/G1 switch 2)
- MT1M (metallothionein 1M)
- TGM2 (transglutaminase 2)
- CDCP1 (CUB domain containing protein 1)
- CDKN1A (cyclin dependent kinase inhibitor 1A)
- STX1A (syntaxin 1A)
- H2BC5 (H2B clustered histone 5)
- LMO4 (LIM domain only 4)
- TRBC1 (T cell receptor beta constant 1)
- C2CD2L (C2CD2 like)
- SPRED2 (sprouty related EVH1 domain containing 2)
- CD52 (CD52 molecule)
- EIF5A (eukaryotic translation initiation factor 5A)
- PRKCQ (protein kinase C theta)

Down-regulated or lower (42):
ACTA2, BNIP3, CCNF, CDH11, CDK1, CEACAM5, CPB1, DDX3Y, EBP, EIF1AY, ELF3, EMP2, ERG28, FHL2, IFIT1, IGFBP3, IMPA2, INSIG1, KDELR3, MYLK, NDRG1, NME4, OLFML3, PDE10A, PENK,
PGM1, RETREG1, RHCG, RHOB, RPS4Y1, SEMA5A, SERPINB9, SPINK1, STC2, TFF1, TLE4, TOP2A, TPM4, TRIM2, UBE2C, VCAM1, ZNF274
